Set: LJP006 BT20 3H-GSK-1059615-1.11
Species: Homo sapiens
Database: Enrichr library LINCS L1000 Chem Pert
Set type: genes differentially expressed after treatment with a drug or compound
Resource: https://clue.io/

Up-regulated or higher (27):
AMACR, ARID5B, ATP8A1, EGR1, EPS8, FAS, GAS7, GLUL, H2BC12, HES1, IGFBP5, KLF9, LBH, LRRC17, MAN1A1, MT1E, MT1F, MT1H, MT1HL1, MT1X, PLCB1, PLTP, QKI, SFRP1, SOD2,
TXNIP, WWTR1

Down-regulated or lower (30):
- GPX2 (glutathione peroxidase 2)
- SERPINB5 (serpin family B member 5)
- HBB (hemoglobin subunit beta)
- SPP1 (secreted phosphoprotein 1)
- FCGBP (Fc gamma binding protein)
- TRIB3 (tribbles pseudokinase 3)
- DNAJA1 (DnaJ heat shock protein family (Hsp40) member A1)
- GCNT3 (glucosaminyl (N-acetyl) transferase 3, mucin type)
- ZDHHC6 (zDHHC palmitoyltransferase 6)
- DUSP4 (dual specificity phosphatase 4)
- ID1 (inhibitor of DNA binding 1)
- SNAP25 (synaptosome associated protein 25)
- HHEX (hematopoietically expressed homeobox)
- CEACAM6 (CEA cell adhesion molecule 6)
- LYZ (lysozyme)
- SRGN (serglycin)
- PLA2G4A (phospholipase A2 group IVA)
- CEACAM5 (CEA cell adhesion molecule 5)
- S100P (S100 calcium binding protein P)
- CXCL8 (C-X-C motif chemokine ligand 8)
- KLF4 (KLF transcription factor 4)
- CSF2RB (colony stimulating factor 2 receptor subunit beta)
- LIMCH1 (LIM and calponin homology domains 1)
- FOSL1 (FOS like 1, AP-1 transcription factor subunit)
- SRSF7 (serine and arginine rich splicing factor 7)
- HSPA8 (heat shock protein family A (Hsp70) member 8)
- PHLDA2 (pleckstrin homology like domain family A member 2)
- MNDA (myeloid cell nuclear differentiation antigen)
- DIPK1A (divergent protein kinase domain 1A)
- CXCL1 (C-X-C motif chemokine ligand 1)
